Gene set: BRD-K01717817
Species: Homo sapiens
Database: Harmonizome dataset LINCS L1000 CMAP Chemical Perturbation Consensus Signatures
Set type: small molecule perturbation
Association: gene-small molecule associations by differential expression of gene following small molecule perturbation
Measurement: gene expression by L1000 assay

Increased expression (289):
TADA3, TFE3, COL4A2, PPP2R1A, PLOD1, MYL9, SAMHD1, NCDN, COTL1, VASP, ARF1, IFITM3, WDR1, COL4A1, TMEM115, EDF1, EEF2, ANXA6, FXR2, ANGPT1, MTMR12, UBE2M, MARCKSL1, AP2S1, RGS3,
SSBP3, DDX49, ST3GAL4, UGGT1, CA5BP1, ACTMAP, DRG2, TBC1D17, RPIA, MTMR14, LILRP2, TEF, PPP1R15A, PLD3, BSG, ILRUN, FCN1, RNF187, TIMM44, B3GAT3, LGALS2, SCN1B, MAP2K2, MBD3, EHD2,
CA10, LY9, PHB2, CHST7, CALM3, NID1, DNM2, LINC00623, TLL2, UAP1L1, RPRM, MLXIPL, IRF2BP1, UBE2S, JUNB, TMEM39B, CUTA, FOXE1, CCDC88C, GPR135, PEA15, PTOV1, CSF2, BMP8B, DDX41,
GJD2, AKT2, FOXH1, CSRP1, ZNF574, CD74, NTN1, TRIM3, LONP1, CDA, SNTG2, TBC1D22B, FXYD6, SERPINB8, RABIF, SSNA1, LIPG, ZPR1, GPR176, DBP, PADI4, MCAM, ADAMTS7, APBB1IP, SURF2,
OTOR, UQCRC1, ROBO4, DENND2A, CSDC2, NPPA, TSPAN32, ZFP36L1, MEGF9, MLST8, TPI1, UROS, EXOSC5, XYLT1, TAGLN, GID4, CYP2A6, SMG6, OLFML2A, FLT3, GNB2, IFITM2, CALB2, ABHD17A, ABCB9,
FFAR3, GDF11, PLEK2, CNPY3, ACAP1, STIM1, DGKZ, CDK6, KCNK12, FSTL3, ABCC8, MYH7B, KEL, EPB41L4A, SAC3D1, IL1RAPL1, TATDN2, ANAPC2, TBCE, ATP5F1D, U2AF2, PRKAR1B, CDC34, ARK2N, REEP5,
CYP3A4, GYPC, SLC12A6, CHST8, SLC9A1, NCLN, TMEM59L, GOSR2, SLC3A2, GPATCH3, DGKI, KLF2, CD48, HIGD2A, RASSF1, TES, STUB1, MAPKAPK2, ITGAL, TMEM222, ARPC4, GSR, KPTN, MYBPH, ATP13A2,
DEXI, ZNF787, RBM14, VPS37B, ASB6, CLPTM1, CNR1, MARK4, GRK6, SUPT6H, TMEM259, TGFB1, INSL3, PDLIM7, BMP7, SLC2A4RG, GADD45B, NDRG1, PIGR, SNRPA, HDHD3, YRDC, ACSM5, ALDH3A2, PITPNC1,
PIGQ, DDX39A, ECSIT, FKBP1A, HLA-B, DOCK5, SNPH, MAN1B1, ERI3, NAPA, ARL2, MYH9, CADM3, FKBP8, RBM42, RHOB, GRWD1, PCSK7, SYMPK, SLC4A3, APRT, IRF3, KRT75, PDK2, SLC25A6,
USP5, PTPA, EHMT2, DMPK, CNOT3, ABLIM3, BRMS1, PDGFA, PPP1R11, MYO9B, GPRC5D, CNNM3, COX4I1, BBC3, ZNF365, VAC14, FAM110B, BCAS4, USF2, RPS28, CLIC3, CYP11A1, HLA-G, LDLRAP1, TAF10,
AAMDC, RRAS, CDHR5, COL18A1, NUCB1, MPG, GRN, CDH13, FGF21, IFITM1, TP53, ATP8A2, TRMT1, NRBP1, PIK3R2, EPS15L1, DMWD, IL24, RUVBL2, MYOG, ACSS3, VIPAS39, MYL1, STXBP1, ZZEF1,
TOMM40, SPRY4, PGM5, SAP30L, ETFB, FOXN1, MAP3K11, SCAND1, GFI1B, FADS3, HSPBP1, FAM110D, SAE1, PAK4

Decreased expression (214):
VAMP7, VPS54, IL1R1, MAN2B1, PER2, CHAF1B, NUP93, MFN1, LSM6, DCUN1D1, INPP1, INTS14, UPF3B, PDHX, FGB, CFAP69, TMEM50A, ANXA4, FAM174B, HOXC6, ADPGK, DDIT3, RNF170, ANKRA2, PGRMC1,
PANK2, PMS1, HPS5, PSMD11, DPY19L4, RNF13, EBNA1BP2, PIK3C2B, DCPH1, SMARCC1, PCNA, ZFHX2, GK3, MON2, SSH3, LARP7, SLC35E3, PDE10A, RBMX2, PTPRR, SEC24B, PRSS12, CHMP2B, TIA1, SLC24A1,
CMAS, IL13RA1, ZNF654, RUFY3, FOLH1B, NUDT6, PLEKHS1, ELF5, U2SURP, NGRN, DUSP22, BTG3, VPS13C, LRBA, DUSP11, RPGRIP1L, MTIF2, EMC2, DPP8, PLAGL1, SLC39A6, PARP16, RFX3, IKBKB, BECN1,
CNTLN, GTF3C3, NEIL3, MAD2L1BP, DCLRE1A, SLC35G2, LIMK2, STX16, PEX13, SMARCC2, SRPK1, SERPINB13, WNT2, UGP2, MYRF, HTR2B, TUSC3, CPOX, GAS1, CDK2, CSTF3, GTF2E1, ZNHIT3, NEMF, PEX12,
ZNF562, INSL4, FAM111A, SLC6A2, ODAD2, DST, NOAZFP, CFH, IRS1, RASSF9, CHMP6, HSD17B12, TTC22, HIBCH, THOC2, KCNK1, RARRES1, ADNP, TCIM, KRR1, FSCN1, N4BP2L2, FGG, CASP4, MAB21L4,
FRK, UEVLD, BHLHE41, FEZ2, ELOVL1, UNC5B, LUC7L2, HOXC4, SERINC5, TUT7, USP20, CMTM6, MRFAP1L1, EED, PON2, COLEC12, FASTKD2, ATRX, SMARCA5, IQCB1, MTUS1, CLGN, APOL1, AGBL2, OCA2,
ANXA7, TMEM47, ZC2HC1C, FBXO22, NPY5R, TIMM23, LRRFIP1, SLC38A6, ZBTB44, PEX11B, VBP1, ANAPC10, CRYZ, PPA2, BCL9, METAP1, EML4, TMEM134, ARFGEF2, MTCL2, CSAD, PEX3, ATXN3, NPY1R, PHIP,
PSMA4, ATP6V0B, WASF3, EBLN2, MEAF6, OR51E2, DKC1, ALOX5, LRP12, BBS4, MTMR1, CAND1, IER3IP1, ABCG1, AP3B1, PAPSS1, PDCD10, MFSD1, CSN2, PHF20L1, FBXW7, CCT6B, STEAP1, ADGRG6, RMI1,
ARL6IP5, LY75, EIF3E, FCF1, ARMCX5, RLN1, RAB29, PDCD6, PDE8A, C1GALT1C1, ALDH1A2, NUDT9, TRMT61B, RFC4
